Gene list: CPC006 SKMEL1 6H-apo866-0.31
Species: Homo sapiens
Database: Enrichr library LINCS L1000 Chem Pert
Set type: genes differentially expressed after treatment with a drug or compound
Resource: https://clue.io/

Up-regulated or higher (45):
DVL2, PLA2G2E, CASP6, GMDS, DR1, BLVRA, CEP164, TMEM258, ABCE1, OLFML2B, CDYL, ASGR2, ESRP2, NFATC4, APOC4, IPPK, CD86, DEXI, HNF4G, ASS1, COMT, RASGRF1, LPGAT1, GATA3, EIF4E2,
SLC27A3, ATRX, AVEN, ICMT, TNFRSF4, CALY, ZSCAN12, ATP2C1, KLHL27, PPCDC, BORA, MOK, ADCK2, MTCL1, KCND3, MAGOHB, EPB41L2, GRM1, AHR, ATP1B2

Down-regulated or lower (89):
AAK1 ADRA1A AGL ALDH18A1 ALDH7A1 ALMS1 ALPG AMOT APEH APEX1 BAG3 BBS4 BPIFA1 BRD3OS C6orf62 CAPRIN1 CD24 CDC14B CDC42 CGGBP1 CHD5 COLGALT2 CPNE6 CRTAP CTSS
CYLD DBI DDX4 DNTTIP2 DTNA EI24 EIF4B EPHA3 ETS1 FBXO5 FBXO9 FLJ42627 FMO2 FRMPD1 GAR1 GPR65 HAVCR1 HDC HEY1 HUNK HUS1 IFNA2 IGHM IL16 ITCH
ITGA8 ITIH3 JMJD7 KCNA2 KCND3 KCNJ16 KLHDC8A KRT4 LDLRAP1 LHX1 LOC440434 MLEC MSX1 NALF2 NEU2 NPAS1 NPRL3 PGM5 PGRMC1 PHKA1 PIN1 PRAF2 PSG1 PTMA RASA1
SEC61A2 SNTB2 SOS2 STK39 STX1A TCEAL4 TEAD3 TPD52L2 TRIB3 TRPM3 XPO7 ZNF362 ZNF83 ZXDB
